# CPC007 HCC515 6H-geldanamycin-10.0

Organism: Homo sapiens
Source: Enrichr library LINCS L1000 Chem Pert
Set type: genes differentially expressed after treatment with a drug or compound
Resource: https://clue.io/

Up-regulated or higher (115):
- ITGB3 (integrin subunit beta 3)
- SQLE (squalene epoxidase)
- VEGFA (vascular endothelial growth factor A)
- EDA2R (ectodysplasin A2 receptor)
- PLSCR2 (phospholipid scramblase 2)
- PHGDH (phosphoglycerate dehydrogenase)
- NPEPL1 (aminopeptidase like 1)
- GAPDH (glyceraldehyde-3-phosphate dehydrogenase)
- CCDC25 (coiled-coil domain containing 25)
- CDH3 (cadherin 3)
- EIF3A (eukaryotic translation initiation factor 3 subunit A)
- FPGS (folylpolyglutamate synthase)
- FBN1 (fibrillin 1)
- ANTKMT (adenine nucleotide translocase lysine methyltransferase)
- CD40 (CD40 molecule)
- RIMS2 (regulating synaptic membrane exocytosis 2)
- ABCE1 (ATP binding cassette subfamily E member 1)
- PLCE1 (phospholipase C epsilon 1)
- RPA1 (replication protein A1)
- ASRGL1 (asparaginase and isoaspartyl peptidase 1)
- PLXNA1 (plexin A1)
- TMEM230 (transmembrane protein 230)
- ADO (2-aminoethanethiol dioxygenase)
- EGFR (epidermal growth factor receptor)
- AK2 (adenylate kinase 2)
- SOX11 (SRY-box transcription factor 11)
- REEP4 (receptor accessory protein 4)
- AURKA (aurora kinase A)
- EDA (ectodysplasin A)
- JAK3 (Janus kinase 3)
- RFPL2 (ret finger protein like 2)
- C1orf56 (chromosome 1 open reading frame 56)
- HBB (hemoglobin subunit beta)
- GDI2 (GDP dissociation inhibitor 2)
- DBNDD1 (dysbindin domain containing 1)
- ASPHD1 (aspartate beta-hydroxylase domain containing 1)
- RPL31 (ribosomal protein L31)
- HSPH1 (heat shock protein family H (Hsp110) member 1)
- HADHA (hydroxyacyl-CoA dehydrogenase trifunctional multienzyme complex subunit alpha)
- CFAP410 (cilia and flagella associated protein 410)
- BTF3P11 (basic transcription factor 3 pseudogene 11)
- LCN2 (lipocalin 2)
- RITA1 (RBPJ interacting and tubulin associated 1)
- PLS1 (plastin 1)
- SESN1 (sestrin 1)
- DSG2 (desmoglein 2)
- FUT6 (fucosyltransferase 6)
- CNNM3 (cyclin and CBS domain divalent metal cation transport mediator 3)
- ZNF586 (zinc finger protein 586)
- ACTN2 (actinin alpha 2)
- HSP90B1 (heat shock protein 90 beta family member 1)
- RFX1 (regulatory factor X1)
- HAX1 (HCLS1 associated protein X-1)
- CEP76 (centrosomal protein 76)
- MELK (maternal embryonic leucine zipper kinase)
- PLXNB1 (plexin B1)
- GRID2 (glutamate ionotropic receptor delta type subunit 2)
- RGS5 (regulator of G protein signaling 5)
- SRGN (serglycin)
- FHL2 (four and a half LIM domains 2)
- FSCN1 (fascin actin-bundling protein 1)
- CCL17 (C-C motif chemokine ligand 17)
- HLA-DRA (major histocompatibility complex, class II, DR alpha)
- DDX60 (DExD/H-box helicase 60)
- BMP8A (bone morphogenetic protein 8a)
- GNB5 (G protein subunit beta 5)
- PRX (periaxin)
- GADD45A (growth arrest and DNA damage inducible alpha)
- FAM184A (family with sequence similarity 184 member A)
- CORO1A (coronin 1A)
- CYP2W1 (cytochrome P450 family 2 subfamily W member 1)
- GATD3 (glutamine amidotransferase class 1 domain containing 3)
- PLVAP (plasmalemma vesicle associated protein)
- CLN5 (CLN5 lysosomal BMP synthase)
- CORIN (corin, serine peptidase)
- GPRASP1 (G protein-coupled receptor associated sorting protein 1)
- GID8 (GID complex subunit 8 homolog)
- SSTR3 (somatostatin receptor 3)
- JUN (Jun proto-oncogene, AP-1 transcription factor subunit)
- APMAP (adipocyte plasma membrane associated protein)
- NET1 (neuroepithelial cell transforming 1)
- SLC38A7 (solute carrier family 38 member 7)
- PSMF1 (proteasome inhibitor subunit 1)
- SIKE1 (suppressor of IKBKE 1)
- SPDL1 (spindle apparatus coiled-coil protein 1)
- SLC30A10 (solute carrier family 30 member 10)
- PREPL (prolyl endopeptidase like)
- MIF (macrophage migration inhibitory factor)
- CASQ2 (calsequestrin 2)
- CCL25 (C-C motif chemokine ligand 25)
- IFNA2 (interferon alpha 2)
- SPPL2B (signal peptide peptidase like 2B)
- SLC29A1 (solute carrier family 29 member 1 (Augustine blood group))
- CBLL1 (Cbl proto-oncogene like 1)
- CDC14B (cell division cycle 14B)
- SRPK3 (SRSF protein kinase 3)
- PNOC (prepronociceptin)
- FRS3 (fibroblast growth factor receptor substrate 3)
- SSBP2 (single stranded DNA binding protein 2)
- PPP1R14B (protein phosphatase 1 regulatory inhibitor subunit 14B)
- HSD17B11 (hydroxysteroid 17-beta dehydrogenase 11)
- CPED1 (cadherin like and PC-esterase domain containing 1)
- THAP11 (THAP domain containing 11)
- IGHM (immunoglobulin heavy constant mu)
- CLEC16A (C-type lectin domain containing 16A)
- DICER1 (dicer 1, ribonuclease III)
- POLE2 (DNA polymerase epsilon 2, accessory subunit)
- NREP (neuronal regeneration related protein)
- SLC3A2 (solute carrier family 3 member 2)
- PKLR (pyruvate kinase L/R)
- PODXL (podocalyxin like)
- RPL18 (ribosomal protein L18)
- CRTAP (cartilage associated protein)
- REX1BD (required for excision 1-B domain containing)
- CHCHD7 (coiled-coil-helix-coiled-coil-helix domain containing 7)

Down-regulated or lower (71):
CDC42EP4, AMDHD2, ADAMTS7, LMAN1, NAV2, ZNF862, DNPH1, GRIN1, ILK, HOXD11, DPY19L2P2, NOSIP, CCL5, DNASE1L1, PSMG1, ZNF821, PGRMC1, CXCR5, APOC4, RAB3A, CCNB1, ZBTB35, ITIH4, EIF1AX, SPAG7,
BBS4, DNM2, ARHGEF16, STAMBP, ATF4, CTRL, KRIT1, CACNG5, KNOP1, BCLAF1, CUL3, ASXL2, PIGF, FERMT2, EML3, BEX4, IL13RA1, NPHP4, BLCAP, CAPN1, ATP6V0C, RACK1, NOLC1, HTR5A, CACNB1,
WDR83OS, FBXO5, ZNF83, AAGAB, HFE, COL4A3, CENPC, B4GALT1, H2BC8, ASGR2, RAC2, CHD7, RRN3, GP2, GALE, TSPAN3, ATAD2, ARMC9, IL1R1, EHMT1, DHRS12
